TNFa 90 min GSE37139 mcf7:436
Homo sapiens, Enrichr library MCF7 Perturbations from GEO

Study: GSE37139
Set type: genes differentially expressed in MCF7 cells after a perturbation
Resource: http://www.ncbi.nlm.nih.gov/geo/

Up-regulated or higher (310):
JUNB, FBXW10B, NKX3-1, MAK, KDM6B, RHOV, TLCD1, FGF18, SMOX, ICOSLG, KLF4, PLEKHF2, PLEKHG6, SELE, BCL9L, FLT3, LRRC63, EPCIP-AS1, TRIM47, RNA18S5, CXCL10, S100A8, IRAK2, UBD, ARRDC3,
SUMO1P3, MYCN, OR2T6, FAM222A, SOX9, IER3, NFKBIZ, CXCL8, UPP1, HOXC9, DUSP6, B4GALT1, PHLDA1, SEC14L2, FLJ45248, ARL14, CLUHP3, SLC52A3, RFX5, IRS2, CASTOR1, PTGES, S100A12, SDR16C5, RCAN1,
MME, JAG1, C2, TAP1, OR1F2P, SNORD116-2, REL, FAM230B, GRAMD2B, S100A9, HTR1D, NOCT, ARL5C, ZC3H12A, KLF3, SNORD13P2, FLJ25715, AMIGO2, FAM153B, TNIP1, MIR24-2, MAFF, CALCB, HLA-DRA, DRD1,
PPP1R15A, PRDM1, SERPINB8, CLEC2D, MIR412, TNFAIP2, BDKRB2, CYP26B1, SMCO3, PCDHA5, ICAM4, RAB9A, RAET1L, SERTAD2, VXN, GFPT2, ZFP36, RIPK2, C3, STX11, NFKBIA, NFKBID, MIR520B, BPIFA4P, HSPA7,
MIR147B, CFHR1, STYK1, FLJ31715, GCNA, ATF3, PSG3, SPSB1, TRIM31, CLDN1, OXTR, RUBCNL, SDCBP, GSTA1, PTGER4, BIRC2, FZD8, LURAP1L, KMO, FMNL3, XCL2, TMEM26, TAP2, TMEM106A, TMEM88,
PCDHA3, LIF, RND3, IFNGR1, CYP7A1, EVI2B, PCDHB6, NINJ1, ZBTB21, SNORD116-28, IL20, FCGR2A, NFKB1, OSMR, REPIN1, PGLYRP2, C6orf15, RAB3IP, RASD1, STAT5A, CD83, TBC1D3F, PIP5K1B, SIX5, OPTN,
NCR3LG1, TAPBP, HOXC13, GBP2, PTAFR, HOXC11, NUAK2, OBP2A, PLCXD1, SLC2A6, GCH1, HLA-DRB3, PLAUR, NBPF8, LOC100131496, FOSB, LOC100131796, OR5B21, BCL3, FAM107B, SNORD116-6, TNFRSF11B, IFNGR2, STARD4, GJB2,
EHF, BDKRB1, NFKB2, EBI3, PPEF2, ITGA5, ELF3, SOWAHB, PCDHA1, EXD1, FBXO48, MBOAT1, DUSP10, IRGQ, IRF1, JUN, CCL5, NFKBIE, VDR, SOCS1, STEAP1, PLAU, GCNT4, GADD45A, TRIP10,
MMD, RASSF5, STARD5, IL32, DRAM1, CYLD, TF, IL17C, NBPF6, LOC440896, MIR1915HG, FBXO32, GATA6, IGFL1, RND1, BTG2, CCL20, ZNF846, RBM24, OR13C4, SNORD116-29, TFAP2D, HES1, ZNF799, NAB1,
MIR21, BTG3, CSF1, PCDHA11, PGLYRP4, EFNA1, SLFN5, TNFAIP3, IKBKE, CXCL1, CXCR4, FRMD4B, DUSP8, EGR3, S100A3, ZFP36L1, PIM1, USP43, CCDC68, CCL2, SDC4, TCIM, SAT1, INTS4P1, C6orf163,
HEPHL1, PPP1R3C, PRAMEF6, SPRY4, SLC5A5, IL6ST, RELB, MAP3K8, RNF182, ZNF101, EGR1, ZC3H12C, KLF10, NR4A1, EDN2, RNU1-28P, OR5AK2, ZNF295-AS1, LAMC2, OVOL1, SUGT1P1, OTUD1, TNFRSF9, SERPINA3, LACC1,
SOD2, KRTAP9-1, TIFA, IL6, TFPI2, SPDYE6, SLC31A2, TMA7, CXCL2, CSRNP1, C10orf55, ICAM1, SALL4, GORAB, SEMA4C, KCNK5, TSLP, TNF, TMOD2, DDR1, FSTL3, CTSE, MIR181A2, INHBA, PMAIP1,
GABRR3, MYC, OR2T27, ITGB8, CFB, TNFRSF10B, CEBPD, NMB, TICAM1, BIRC3

Down-regulated or lower (290):
ABCB6, ABCC5, ACVR2A, ADH1B, AGAP5, AGAP9, AIRIM, ALDH1A3, AMBN, AMY1A, ANKRD20A3P, ANKRD36C, ANKRD49, AOPEP, AP4B1, ARID4A, ASTE1, B3GALT5, BMF, BMP4, C16orf78, CA8, CABLES1, CCDC142, CCNJL,
CCR4, CD1C, CDK11B, CEACAM8, CEP97, CHODL, CIART, CLDN24, CLTC-IT1, CNNM1, COLEC12, CSN1S2AP, CST1, CT45A6, CUZD1, CYP1A1, CYP1B1-AS1, CYP2R1, DAZ2, DDX55, DEFB128, DLL1, DLX1, DLX3, DNAJC5B,
DNAPTP3, DUSP7, EDC3, EDRF1, ELOA3P, ERVH-6, FAM110B, FAM156B, FAM217B, FAM223B, FAM227A, FASTKD3, FLJ36840, FLJ38379, FLJ44896, FLRT3, FMN1, GGTLC2, GJA1, GJA10, GLDN, GOLGA8A, GTF2H2B, HERC2, HERC2P9,
HEY1, HLA-DOB, HSF2, HSP90AA2P, ID1, ID4, IGKV3-20, KBTBD6, KBTBD7, KIT, KLHL11, KLHL21, L3HYPDH, LGALS9, LHX4, LINC00268, LINC00471, LINC01106, LINC02899, LMCD1, LOC100129312, LOC100130428, LOC100130713, LOC100131860, LOC100133299,
LOC100134822, LOC100287934, LOC100506127, LOC284581, LONRF2, LRIG3, LRRC37A2, LRRD1, LYRM9, MARS2, MBLAC2, MCOLN2, MIR103B2, MIR15B, MIR181B1, MIR186, MIR301A, MIR3074, MIR32, MIR503, MIRLET7C, MRPS25, MRPS31P5, NABP1, NEGR1,
NFXL1, NHLRC1, OCLM, OCR1, OR10D3, OR10K2, OR4D9, OR5D18, OR8G1, ORM1, OTULINL, OTX1, OXGR1, PAGE2B, PANK2, PAX9, PCDHA4, PDE8B, PDIK1L, PDP2, PGK2, PIH1D2, PIM2, PITPNM2, PMCHL2,
POLG2, POLR1B, POLR1HASP, POU1F1, PP12719, PPP1R3D, PRMT2IP, PROKR1, PRR15L, PSG8, RAB3A, RANBP6, RAP1B, RASA2, RASL11B, RFXAP, RGPD3, RGPD8, RIMBP3C, RNF111, RNU5A-1, RNU5B-1, RNU5D-1, RPL22, RPS6P6,
RPS9, RSRP1, RUNDC1, S100PBP, SCARNA1, SEMA6D, SEPTIN14P20, SESN1, SHISA2, SIPA1L2, SLC10A5, SLC22A15, SLC35D1, SMG1P1, SMG1P3, SNHG1, SNORA23, SNORA29, SNORA2B, SNORA33, SNORA36C, SNORA4, SNORA56, SNORA61, SNORA67,
SNORA8, SNORD115-43, SNORD20, SNORD22, SNORD25, SNORD26, SNORD27, SNORD30, SNORD36A, SNORD38A, SNORD44, SNORD49A, SNORD52, SNORD56B, SNORD59A, SNORD59B, SNORD73A, SNORD74, SNORD75, SNORD77, SNORD78, SNX25, SPATA31A1, SPATA9, SPDYE1,
SPIN3, SPRR2D, SSH1, ST3GAL1, ST8SIA4, STAG3L2, STRA8, SYDE2, TAF1A, TAS2R20, TAS2R31, TAS2R50, TBC1D30, TFAP4, TMEM225, TMEM41A, TPTE2, TTC14, TTC39B, TXNIP, VIPR1, VPS54, VTCN1, WDCP, WDR47,
ZBTB24, ZBTB9, ZC3HAV1L, ZFP14, ZFP62, ZMAT1, ZNF208, ZNF222, ZNF223, ZNF230, ZNF234, ZNF248, ZNF263, ZNF284, ZNF285, ZNF287, ZNF304, ZNF331, ZNF34, ZNF343, ZNF354B, ZNF398, ZNF420, ZNF485, ZNF555,
ZNF566, ZNF57, ZNF594, ZNF616, ZNF674, ZNF682, ZNF721, ZNF749, ZNF767P, ZNF780A, ZNF786, ZNF792, ZNF860, ZNG1E, ZNG1F
